Organism: Mus musculus
Source: Enrichr library Gene Perturbations from GEO
Set type: genes differentially expressed after knockdown, knockout, mutation or overexpression of the named gene
Resource: http://www.ncbi.nlm.nih.gov/geo/

Up-regulated or higher (399):
Htra1, Saraf, Rps9, Chgb, Dusp26, Atp5me, Psma6, Ccndbp1, Rpl21, Eid1, Ndufa2, Tbca, Appl2, Ntsr2, Ctss, Rplp0, Arl3, Hprt1, Ptgds, Atp5if1, Rpl26, Acot13, Itm2c, Coxfa4, Tmbim6,
Mrps34, Snhg8, Cirbp, Calb1, Cst3, Ypel3, Rab4a, Vbp1, Rpl39-ps1, Nars1, Ndufa8, Fam107a, Atp5f1c, Fau, Rpl17-ps10, Rpl19, Fxyd6, Dazap2, Rpl13, Rpl13a, Tprg1l, Ndufa5, LOC100044627, Celf4, Rpl35a,
Mapk10, LOC630855, Ndufs3, Cdkn1a, Npm1, Cct6a, Pebp1, Calm1, Ap4s1, Cct5, Cox6c, Timp4, Aldh1a1, Gad1, Nap1l5, Rps13, Chmp5, Rpl31-ps12, Fh1, S100b, Sult1a1, Rpl7a, Camk2n1, Chmp2a, Rps17,
Bex2, Hars1, Degs1, Atp5mf, Atp1a2, Timm8b, Ghitm, Rpl5, Skp1, Gatd3a, Rps11, Neurod1, Sgk1, C1qa, Gm8225, Gstm5, Vdac3, Iqschfp, Vti1b, Npc2, Cct2, Ppia, Pvalb, Eif3f, Tsc22d3,
2410006H16Rik, Surf1, Ndufc2, Pgrmc1, Atp5pb, Atp5pf, Mrpl41, Prdx6, Rpl4, Snap25, Rpl3, Selenow, Atp6v1g1, Atp6ap1, Prdx1, Nsfl1c, Prxl2b, Chmp4b, Vdac1, Timm23, Acsbg1, Rpl36, Agt, Capza2, Rps7,
Morf4l1-ps1, Gm10269, Rps18-ps6, Crtam, Rbm3, Anp32a, Hmgb1, Sbk1, Klf9, Psma4, Prdx5, Pam16, Cox7c, Nbr1, Scp2, LHFP, Cdc123, Fis1, Uqcrc2, Ppp3ca, Ttyh1, Scd1, Tceal9, H3f5, Rab7,
Oat, Atp1b1, Eif1b, Gfap, Mcts1, Dek, Tmsb4x, Nkiras1, Cops9, Insig1, GM19420, Vsnl1, Synpr, Ndufb5, Stmn2, Nfkbia, Sar1b, Calb2, Sdf2, Iscu, Gabarap, Tagln3, Tmem50a, Pgam1, Grn,
Cnbp, Rps27a, Rpl22l1, Prxl2a, Ndufc1, Rpl34, H3f3a, Hsd17b12, Mapre2, Clu, Rps2, Gabarapl1, Hmgn1, Ndfip1, Itgb1bp1, LOC100048552, Tmx2, Rpl14, Ywhab, Rps21, Rcan2, Slc25a33, Arl6ip1, Gsta4, Mrpl12,
Rpl18, Lxn, Rps15a, Rpl6, Ppm1b, Sumo1, Eif4a2, Ik, Selenop, Gstm1, Atp6v1c1, Laptm4a, Rpl35, Gpx4, Rps8, Rpl12, Inpp5a, Rpl24, Rpl36a, Rpl36al, Rps15, Dnajc7, Rpl10a, Ero1a, H2az1, Rpl32,
Map1lc3b, Gabra6, Psma7, Srp14, Sat1, Ppp2ca, Gm2710, Uqcrh, H1f0, Ftl2-ps, Slc25a4, Erh, Lrpap1, Serpine2, Eif3e, Nap1l4, Abat, Mlc1, Scg5, Dstn, Serpina3n, Gjb6, Srsf5, Zfas1, Rab5c,
Bag1, Ndufb11, Aco2, Gabra1, Rps3a1, Caln1, Qdpr, Mdh1, Prnp, Cep20, Itih3, Rit2, Ca8, Rpl27a, Atp6v0d1, Rpl23, Ftl1, Bnip3, Eef1b2, Rps27rt, Pcna, Hsd11b1, Psmb7, Ppp1r17, Mff,
Hexb, Dner, Abhd4, Rps24, Mpc1, Pomp, Ywhah, Fus, Gja1, Gdi2, Nae1, Naca, Ldhb, Rpl15, Gpm6b, Arpc3, Gm10221, Akr1a1, Uchl1, Hnrnpk, Ndufb4c, LOC100504949, Slc30a9, Rpl17-ps9, B2m,
Mettl9, Rraga, Gm13430, Rpsa, Taf9-ps, Morf4l1, Atp6v1e1, Lamp1, Ctsd, Hnrnph2, Tceal3, Psmc2, Psmb6, Mrfap1, Selenok, Bhlhb9, Fos, Rgs8, Atp6v1d, Nme2, Ndufb9, Snrpn, Cbx6, S100a1, Jtb,
Cd47, Ptma, Ndufv2, Tomm20, Rps3, Tma7, Psmc3, Nedd8, Ufc1, Rpl31-ps17, Apod, Rbbp7, Rtn1, Gcsh, Uqcrfs1, Pdcd4, Hsbp1, Ndufs5, Emc3, Scg3, Haghl, Trappc3, Ahcyl1, Enpp5, Ttr,
Ube2e1, Psmb4, C4b, Eif4a1, Rpl22, Chn2, Pla2g7, Cox7a2l, 1500011B03Rik, Il2, Hint1, Psmc4, Swi5, Rpl11, Sparc, Rpl14-ps1, Rpl8, Paip2, Gm10268, Atp6ap2, Smim14, Ndufa6, Slc4a10, Nap1l2, Cycs,
Psma2, Nsg1, Gdpd3, Tspan3, Prkar1a, Negr1, Nme1, Washc2, Atp5mk, Serinc1, Dynll2, Ctsl, Snrnp27, Metrn, Mt2, Rps23, Bex1, Zbtb18, Arxes2, Sec61g, Hpcal1, Apoe, Rtraf

Down-regulated or lower (201):
Plekhb1, Mag, Cdk2ap1, Pcbp4, Mog, Capn15, Rps26, Uba1, Sez6l2, Sncb, Tbc1d10b, Rnf26, Csnk2b, Ubr4, Scd2, Clstn3, Dynll1, Mdh2, Tmem132a, Nefh, Tubb2b, Hax1, Aldoa, Aldoc, Gm5805,
Cldn11, Atp1b2, Tmem259, Jph4, Tubb5, Bscl2, Pltp, Slc1a6, Peg3, Ndufa13, Ckb, Gm6788, Sptbn4, Reln, Eno1b, Cmtm5, Ubb-ps, Calr, Fth1, Marcksl1, Elovl1, Gm4076, Fasn, Acot7, Hba-a2,
Atp5po, Slc12a5, Ca4, Tmem59l, Tubb2a, Myrf, Hmgcs1, Trim28, Camta2, Dnm1, Plpp3, Gstp1, Pcnx3, Tpi1, Cnp, Mobp, Ddr1, Gapdh, Gal3st1, Cdh22, Gpr37l1, Pcp2, Sptan1, Adgrb2, Slc27a4,
Gm10293, Atp6v0c, App, Slc6a9, Cplx1, Atp5f1b, Cox7a2, Grin2c, Tcl1b3, Tuba1b, Dgkz, Cox6a1, Gm20081, Eef2, Mlf2, Tmem98, Gpr37, Gm11702, Igsf8, Fabp5, Strn4, Btg1, Shisa4, Coro2b, Wscd2,
Atp2a2, Aplp1, Pcbp1, Tuba1a, Sv2a, Mal, Gltp, Gpi1, Atp2b2, Rpl10, Bsg, Kcna1, Plekhh1, Tuba4a, Aatk, Sbf1, Eno2, Rps29, Ptms, Actg1, Dennd5a, Tmcc2, Cic, Atp5mc3, Ndufa3,
Uba52, Rps28, Tubb4a, Fa2h, Rpl38, Nnat, Plp1, Elp2, Tecr, Clstn1, Psap, Tmem151a, Map7d1, Adcy1, Dynlrb1, Apbb1, Rpl28, Zic1, Grm4, Arhgdia, Ap2m1, Atp1a3, Syn1, Taldo1, Ipo13,
Eef1a2, Ina, Trim3, Hnrnpab, Prpf8, Vamp2, Pacs2, Manf, Pllp, Jund, Irf2bp1, Lgi3, Josd2, Tkt, Olig1, Clip3, Hspa8, 9630010G10Rik, Ubc, Gpr162, Fez1, Cbln1, Igsf21, Plppr2, Hsp90ab1,
Cox5a, Dhcr7, Ppp2r1a, Fat2, Pkm, Vcp, Atp9a, H2ac23, Nefm, Ppp1r14a, Ugt8a, Actb, Pim3, Tmem278, Pfn1, Rhob, Mbp, 2310061I04Rik, Slc7a10, Trf, Hbb-b1, Gsn, Cox5b, Atp5pd, Ago2,
Clptm1l

Set: Psap KO mouse GSE8307 sample 2487
Study: GSE8307
